NVP-BHG712_C32
Homo sapiens, Harmonizome dataset Tahoe Therapeutics Tahoe 100M Perturbation Atlas

NVP-BHG712 perturbation in C32 cell line (Tahoe Therapeutics)

Set type: drug perturbation
Association: gene-drug perturbation associations by differential expression of gene following drug perturbation
Measurement: gene expression by RNA-seq

Increased expression (100):
- FN1 (fibronectin 1)
- VIM (vimentin)
- IGFBP3 (insulin like growth factor binding protein 3)
- LOC112694756 (uncharaterized LOC112694756)
- ENO1 (enolase 1)
- ACTG1 (actin gamma 1)
- CD109 (CD109 molecule)
- PITPNC1 (phosphatidylinositol transfer protein cytoplasmic 1)
- GPC6 (glypican 6)
- ANXA2 (annexin A2)
- GAPDH (glyceraldehyde-3-phosphate dehydrogenase)
- NDRG1 (N-myc downstream regulated 1)
- EEF2 (eukaryotic translation elongation factor 2)
- HSP90AB1 (heat shock protein 90 alpha family class B member 1)
- AKAP12 (A-kinase anchoring protein 12)
- ACTN1 (actinin alpha 1)
- EIF4H (eukaryotic translation initiation factor 4H)
- HIVEP3 (HIVEP zinc finger 3)
- PABPC1 (poly(A) binding protein cytoplasmic 1)
- ERO1A (endoplasmic reticulum oxidoreductase 1 alpha)
- SFTPA2 (surfactant protein A2)
- RTN4 (reticulon 4)
- PTPN12 (protein tyrosine phosphatase non-receptor type 12)
- MCL1 (MCL1 apoptosis regulator, BCL2 family member)
- WWTR1 (WW domain containing transcription regulator 1)
- NPC1 (NPC intracellular cholesterol transporter 1)
- VCL (vinculin)
- ATP2B4 (ATPase plasma membrane Ca2+ transporting 4)
- PHC2 (polyhomeotic homolog 2)
- KTN1 (kinectin 1)
- HIVEP2 (HIVEP zinc finger 2)
- MYH9 (myosin heavy chain 9)
- STAT3 (signal transducer and activator of transcription 3)
- PLEC (plectin)
- UBE2H (ubiquitin conjugating enzyme E2 H)
- BACE2 (beta-secretase 2)
- APLP2 (amyloid beta precursor like protein 2)
- TPM4 (tropomyosin 4)
- A2M (alpha-2-macroglobulin)
- ITPR1 (inositol 1,4,5-trisphosphate receptor type 1)
- PTTG1IP (PTTG1 interacting protein)
- BNIP3 (BCL2 interacting protein 3)
- MDM2 (MDM2 proto-oncogene)
- CABIN1 (calcineurin binding protein 1)
- FLNA (filamin A)
- DCBLD2 (discoidin, CUB and LCCL domain containing 2)
- CALR (calreticulin)
- PPFIBP1 (PPFIB scaffold protein 1)
- ZYX (zyxin)
- CD74 (CD74 molecule)
- RPL37A (ribosomal protein L37a)
- RPL3 (ribosomal protein L3)
- CENPF (centromere protein F)
- ZNF292 (zinc finger protein 292)
- POTEF (POTE ankyrin domain family member F)
- KMT2E (lysine methyltransferase 2E (inactive))
- RUNX1 (RUNX family transcription factor 1)
- ITGB1 (integrin subunit beta 1)
- LIMA1 (LIM domain and actin binding 1)
- CSNK1A1 (casein kinase 1 alpha 1)
- IGF2BP3 (insulin like growth factor 2 mRNA binding protein 3)
- B2M (beta-2-microglobulin)
- SAMD4A (sterile alpha motif domain containing 4A)
- MIDEAS (mitotic deacetylase associated SANT domain protein)
- TAC4 (tachykinin precursor 4)
- CEMIP2 (cell migration inducing hyaluronidase 2)
- SDC2 (syndecan 2)
- MYO1E (myosin IE)
- CALD1 (caldesmon 1)
- IGF2 (insulin like growth factor 2)
- GNPDA1 (glucosamine-6-phosphate deaminase 1)
- PRKAR1A (protein kinase cAMP-dependent type I regulatory subunit alpha)
- EGR1 (early growth response 1)
- RHOA (ras homolog family member A)
- PDLIM5 (PDZ and LIM domain 5)
- LEF1 (lymphoid enhancer binding factor 1)
- EGLN1 (egl-9 family hypoxia inducible factor 1)
- SLC2A3 (solute carrier family 2 member 3)
- FMNL2 (formin like 2)
- POLR2A (RNA polymerase II subunit A)
- GLS2 (glutaminase 2)
- ITGA3 (integrin subunit alpha 3)
- FYN (FYN proto-oncogene, Src family tyrosine kinase)
- SQSTM1 (sequestosome 1)
- ARPC2 (actin related protein 2/3 complex subunit 2)
- ABTB2 (ankyrin repeat and BTB domain containing 2)
- SPTBN1 (spectrin beta, non-erythrocytic 1)
- NAV2 (neuron navigator 2)
- TIMP3 (TIMP metallopeptidase inhibitor 3)
- NEDD4L (NEDD4 like E3 ubiquitin protein ligase)
- ZMIZ1 (zinc finger MIZ-type containing 1)
- VDAC1 (voltage dependent anion channel 1)
- MRTFA (myocardin related transcription factor A)
- FTL (ferritin light chain)
- HILPDA (hypoxia inducible lipid droplet associated)
- BHLHE40 (basic helix-loop-helix family member e40)
- CHST11 (carbohydrate sulfotransferase 11)
- INPP5F (inositol polyphosphate-5-phosphatase F)
- KHDRBS3 (KH RNA binding domain containing, signal transduction associated 3)
- TAF15 (TATA-box binding protein associated factor 15)

Decreased expression (100):
IMMP2L MAGI2 HSPA5 NLGN1 MDGA2 VGF MACROD2 CDK14 RBMS3 NAV3 HMCN1 SCD RFX7 EHBP1 LINGO2 LRMDA SOX5 LSAMP INSIG1 MT1X LRAT SNTB1 MAML3 KCNQ5 POLR3G
NAALADL2 TAS2R14 NEGR1 SCFD2 FBXL7 TMTC2 TANC2 CFAP20DC ARNT2 EFCAB13 FHIT IER3 ST6GALNAC3 AP3B1 MMP16 DST MEIS2 GBE1 PDE4B TBC1D22A NRCAM TULP4 TMSB10 IGFBP5 TNFRSF19
DDR2 IGF1R EXOC4 EPHA3 FRMD6 NBAS AGMO ZNF704 GSN PTPRM FGF13 SLC5A3 CACNB4 MARCKS RRBP1 RNF24 ADAM12 RBMS1 CHCHD3 COL19A1 KANTR ENOX1 STXBP5 HSP90AA1 ATRNL1
FRMD5 GULP1 PTK2 SEMA5A WDPCP IFRD1 DOCK10 ANKIB1 GMDS RASAL2 ZBTB20 NAV1 FIGN TRIM2 IL1RAPL1 ZNF536 SSH2 DPYD FUS FER ATXN10 NCOA2 IFITM1 PDK3 PXMP2
